Organism: Mus musculus
Source: Enrichr library RummaGEO DrugPerturbations 2025
Set type: genes differentially expressed after treatment with a drug or compound
Resource: https://rummageo.com/

Up-regulated or higher (891):
Rpp40, Etnk2, Mrpl10, Stxbp6, Gng5, Pdxdc1, Canx, Btg3, Vipr2, Mtmr2, Rai14, Osgin2, Bmp6, Tmx3, Ly6g5c, Uba2, Lamc2, Ccdc190, Wars2, Tmem117, Cdc42ep3, Eloc, Rbm34, Pla2g4a, Myd88,
Cyth4, Smarca2, Hycc1, Uqcr10, Slc8a1, Depdc7, Dcaf17, Ece1, Cox18, Slc7a8, Atp6v0a4, Lman1, Tmem174, Rgs5, Jpt1, Zfp668, Tppp, Alkbh2, Rbm47, Sh3bp5l, Rasef, Zfp322a, Cldn7, Slc41a2, Apob,
Psmb3, Piezo2, Paqr3, Dhx16, Plekha2, Ocrl, Elmo2, Kif1b, Rbm39, Cfap20, Elmod3, Lpcat3, Grin2c, Ednra, Dld, Zfp36l1, Ntan1, Serinc1, Avpr1a, Psmb2, Csf2rb, Gns, Arrdc4, Phlda1, Elovl7,
Stmn2, Psmg4, Alg13, Sppl2a, Eny2, Pam16, Inpp5f, Acadm, Bag3, Pofut2, Qng1, Rin2, Pnma8b, Mapk8ip3, Ndufs5, Rpl35, Rab15, Lrrc2, Tomm5, Pkn3, Mettl14, Med11, Prdm2, Kptn, Hook3,
Dip2b, Ostm1, Gtf2a1, Ehd3, Lonp1, Med29, Gpatch2, Ly6k, Rps25, Leo1, Ktn1, S100a11, Lmtk2, Nup54, Lnpep, Abracl, Rex1bd, Itih5, Smim26, Cfap144, Fbxo22, Spon2, Prpf31, Tzmp1, Rnf39,
Acvr2a, Carmil1, Atp2a3, Ndufa12, Btbd9, Casp3, Ptpn1, Pcgf3, Chchd1, Mfsd6, Cd84, Slc25a30, Pdia3, Cox6a1, Itch, Atp5mk, Rhoa, Scn7a, Gcnt2, Mmp14, Cox6c, Snx22, Lsmem2, Mtmr6, Tex10,
Dusp19, Tcim, Bet1, Yipf4, Plekhd1, Dnm3, Chd1, Mrpl20, Emcn, Mrps24, Arhgap26, Rdx, S100g, Grik5, Ndufa5, Osbpl6, Mrpl52, Arl13b, Mocs1, Gmfg, Romo1, Rasl10a, Snrpe, Sptssb, Zfp512,
Pbxip1, Tmem256, Hsbp1l1, Slc4a7, Heatr5a, Cdkn1b, Plec, Ccdc106, Arid5b, Arhgap22, Tmem45a, Rps27a, Atp5pb, Lvrn, Mrps21, Rhbdf2, Qser1, Tbc1d8, Runx2, Bche, Dmkn, Trmt1, Rasgrp3, Hyal2, Marcks,
Rbl2, Rac1, Gdpd3, Sem1, Ndufb11, Tcta, Lmo4, Chd4, Ttc32, Ints3, S100a6, HLA-DQA1, Zfp865, Angptl4, Afp, Rpl41, Cbx3, Tlcd2, Pigk, Abcg1, Hspb2, Tmem252, Tmem106b, Itgb3bp, Trub2,
Glrb, Hmgn1, Plpp3, Tpp2, Acot9, Slbp, Mettl8, Spata6, Med28, Chrac1, Gmnn, Usp50, Phgr1, Tmem140, Grk5, Mest, Prkn, Galnt3, Spmip8, Col13a1, Ssh2, Cdkn2aip, Tmed10, Glp1r, Ackr1,
Rnf125, Cfap298, Rtp3, Syt17, Ank3, Stmn1, Txn1, Gpt2, Rplp1, Rpl34, Hmgcs2, Cntn1, Med17, Atp5if1, Tie1, Alcam, Xrn1, Il1a, Bcl6b, Slc37a1, Zeb2, Nadk, Mospd2, Zdhhc15, Atp5mf,
Cpne8, Tacc1, Socs5, Atp5pf, Prcd, Fam162a, Map3k20, SPATA31F1, Tnfrsf21, Cyp19a1, Lysmd2, Tmem9b, Tafazzin, Nlgn2, Ccdc68, Efr3b, Hemk1, Ppp1r12b, Mrpl57, Eif4g3, Ppp6r2, Rhog, Mfng, Cd274, Dusp1,
Ctr9, Gprin3, Stk26, Hif1a, Map3k8, Raver1, Chd2, Clec16a, Thsd7a, Ippk, Mrps18c, Mrpl3, Isca2, Daam2, Txndc17, Igfbp5, Ppp1r2, Nfyc, Rpn1, Tcf25, Ccdc15, Mdm2, Fam234a, Rnd1, Nudcd3,
Cox7a2, Smg5, Myo5a, Endou, Pgk1, Pcnx3, Liph, Plcb1, Plpp1, Med21, Hoxb5, Spg7, Tmem39b, Sft2d1, Tlk2, Rhpn2, Ap1b1, Xpa, Mfge8, Rps19, Itfg1, Glo1, Lmbrd2, Tnn, Lias,
Mme, Nabp1, Hgf, Tfg, Trim56, Calcrl, Myo5c, Rps13, Ttll7, Pole4, Rgs4, Csnk1g1, Gfra2, Eea1, C6, Nipal3, Bloc1s6, Map1lc3b, Cdk19, Cyp4v3, Tnpo3, Nol7, Golim4, Nipsnap1, Stradb,
Slc44a2, Rab3gap2, Lsr, Tmem167, Gabrg1, Sec61g, Arid4a, Gngt2, Ptprk, Trem2, Pglyrp1, Snx13, Lamtor5, Rab4a, Zrsr2, Ebpl, Limch1, Vps4b, Ndufc2, Mis12, Acsl5, Pmepa1, Lypd6, Arpp19, Rem1,
Tex14, Ptprn2, Aldh1a2, Katna1, Erlec1, Thsd1, Uqcrb, Wwtr1, Rspo3, Apoc4, Tmem9, Ndufb2, Zfand6, Ifnar2, Olr1, Snrnp48, Tmem160, Tgfbr2, Npw, Hnrnpm, Rps20, Mmgt1, Cox17, Epb41l2, Cap2,
Mrpl36, Rps10, Prkaa1, Mbnl1, Tmem26, Timm10b, Iffo1, Rhot1, Elob, Slc4a4, Atp8a1, Tmem126a, Dennd4a, Galnt4, Fmo1, Elk4, Dhrs3, Grk3, Rpp21, Snx10, Cops9, Mcc, Ablim3, Plod1, Rab11fip1,
Psca, Eef1akmt2, Lyn, Dpm3, Wrn, Nudt16, Trip11, Mnat1, Hnrnpr, Rnf2, Tmed5, Rims3, Pou2f1, Calm1, Gpnmb, Papss1, Yy2, F2rl1, Prss22, Shld2, Itgb1bp1, Gfm2, Myo15b, Nop10, Pgr,
Tjp2, Sike1, Emilin2, Cep135, Rpl36, Ggta1, Specc1, Slc16a10, Pcm1, Xpc, Atp6v1g3, Spaar, Crip1, Marco, Hibadh, Pdgfra, Scoc, Il18r1, Wdfy1, Cox7b, Ndufb4, Cog5, Dnajc5, Npdc1, Pafah1b2,
Dennd3, Mtmr9, Commd1, Nox4, Greb1, Colgalt2, Rbis, Ndufb6, Cars2, Glrx2, Bloc1s1, Myo1b, Tob1, Cbx5, Pigb, Pllp, S100a10, Zfp148, Ubxn7, Cnot7, Ppp1r16b, Foxo1, Yipf5, Oxa1l, Cox8a,
Plxdc1, Fzd6, Slc29a1, Sf3b6, Arhgef40, Clic4, Cep44, Vtn, Atp5pd, Il1r1, Slc7a7, Cd200r1, Sirpa, Kdelr1, Zcchc4, Kdg4, Bola3, Ciita, Ahi1, Psmd3, Kcna2, Dpp9, Sync, Rbx1, Glud1,
Cd47, Sp5, Adam17, Timm8b, Sh3bp5, Ndufv3, Has2, Tmem181a, Ipo9, Pigc, Ndufaf8, S100a4, Cep85l, Coro1c, Galnt13, Abcb7, Ptx3, Sgk1, Stard13, Rab2b, Mgst3, Ccdc107, Fnbp1, Rnps1, Cped1,
Tmem87b, Cpxm2, Npc1, Sack1a, Pid1, Clcn3, Csf1r, Fam13b, Ndufab1, Ncbp2as2, Fbln2, S100a13, Tgfbr1, Trim59, Hltf, Csgalnact2, Acyp2, Gja5, Prtg, Med30, Arih2, Anapc13, Mgarp, Plet1, Paqr7,
Tmem208, Rpl27, Ddx59, Marveld2, Slc25a32, Suox, Igsf23, Ccdc184, Sys1, Erp44, Rab17, Adam19, Med19, Nfil3, Gpr150, Itgb2, Pnpla8, Acacb, Zfp90, Stpg1, Ormdl3, Rbm45, Srp9, Cep15, Chrnb1,
Hpf1, Sfta2, Tmtc3, Ano1, Dio2, Tma7, Snapc3, Sema3c, Zfyve26, Tmco1, Cenpq, Fermt2, Gng11, Zfp462, Coxfa4, Clasp1, Nat9, Tfdp2, Atp11b, Tekt5, Dyrk1b, Gng2, Mrm3, Castor2, Ubl5,
Slc39a14, Tnfaip2, Glce, Selenoi, Stam, Tcaim, Lamp2, Enpp4, Zmynd8, Mctp1, Smim13, Mmp27, Ibtk, Hint1, Ttyh2, Cog6, Glipr2, Arhgef2, Slco4c1, Tmcc2, Micos10, Ang, Arhgef28, Fam110a, Aplnr,
Igfbp3, Emc3, Mtln, Mansc1, Hprt1, Itga7, Ankrd44, Ndufs2, Tgs1, Cox7c, Polr2i, Efcab14, Il12rb2, Mob1a, Capn7, Trmt10c, Lman2, Myo1d, Hip1, Lrig2, Ost4, Gabra4, Nmnat1, Cpne3, Parp4,
Egfr, Lrif1, Sh3bp4, Cox20, Clmp, Cox5b, Enc1, Tnfrsf12a, Prcp, Sertad2, Cyria, Vegfa, Hopx, Atf7ip, Bmal1, Sh3bgrl2, Pard3b, Tor2a, Ascc3, Rps26, Dnase2a, Bst1, Rbm41, RNASET2, Sp3,
Tlr8, Pdlim3, Itgb6, Fem1c, Igf2, Xpr1, Spi1, Rplp2, Pef1, Zfp142, Nthl1, Lhfpl1, Epcam, Cybrd1, Dennd2c, Ndufa13, Slc66a3, St13, Map2, Ccdc3, Cdc14b, Htra3, Mgst2, Slc15a3, Tfpi2,
Ube2d1, Zfp57, Ikbip, Lipe, Cdk5rap1, Rnasek, Dpagt1, Naif1, Mrpl4, Timm22, Cdkn2b, L2hgdh, Slc26a9, Avl9, Rasgrf2, Pitpnc1, Hlx, Wdr82, Tm9sf2, Faim2, Bcl6, Rrbp1, Stk32c, Trip12, Slc26a4,
Inpp5b, Il18, Lrrc8c, Naa38, Camk2d, Nrp2, Uimc1, Tshz1, Vstm2a, Exo5, Slc38a2, Aga, Eif3f, Proser1, Rbp7, Edn3, Scx, Mapk6, Trmt9b, Dmtn, Trpc6, Hoxb6, Col15a1, Cxcl12, Tor4a,
Irgc, Morn4, Cerkl, Tfam, Mga, Mrpl14, Golm2, Syne1, Col8a1, Lyplal1, Adam10, Ifnar1, Npas2, Mast4, Hilpda, Tomm7, Mob1b, Nkapd1, Psmd1, Gon7, Atp2b4, Cftr, Rap2c, Gnb4, Vgll3,
Pgap2, Zfp691, Faxdc2, Pmaip1, Mrgprf, Hhex, Pfdn4, Gsap, Klf11, Pigbos1, Irak2, Fam110b, Mrln, Hif1an, Ckb, Thra, Ecpas, Klf2, Sash1, Bcl10, Plekha7, Dusp6, Vdac3, Prpf4b, Rtn2,
Cycs, Kcnmb2, Akap10, Cacul1, Tcf7l2, Slc6a1, Gnao1, Clock, Manf, Tmem184a, Krcc1, Amz1, Ufm1, Creb3l1, Tmem123, Pcmtd1, Ywhaq, Wt1, Snrpg, Mrpl54, Rabep1, Gimap4, Lrrc18, BOLA2B, Prdm6,
Prelp, St6galnac2, Nsa2, Phactr1, Ube2a, Rpl39, Cyyr1, Anxa1, Myo1e, Tnip1, Cfap300, Myo5b, Arhgap6, Ppp2r1a, Ppp4r3b, Tmsb4x

Down-regulated or lower (938):
Mr1 Megf6 Crebzf Rps3a1 Pank1 Dbp Agps Exoc7 Sfrp2 Arln Klf12 Cox6b2 Capns2 Lhfpl4 Cd14 Muc5b Fmo3 Pih1d2 Cttn Slc25a28 Emp2 Sybu Acox2 Cfap90 Mcm6
Cyb561d2 Atp5f1c Eid2 Tcf21 Tnfrsf4 Epb41l3 Lrrk2 Kcnk3 Usp5 Dnai4 Drd4 Mgst1 Nt5dc2 Tff2 Nudt14 Nrtn Kcnb1 Bbof1 Chi3l1 Fcmr Acer2 Ap1s1 Nppa Ggta1 Galt Epop
Chchd10 Slc12a4 Ccdc78 Dynlt4 Ubiad1 Pkm Coq8a Nrbp1 Ncmap Ccdc39 Nr5a2 Lrrc23 Atp2a1 Cox4i1 Cul9 Ruvbl2 Npy1r Ppp2r5a Pes1 Ndufv1 Rusc2 Tstd1 Pdcd4 Drg2 Arf6
Egln2 Zwint Tmem259 Plekho1 Wfdc12 Gtf2b Prps2 Actr5 Pcbd1 Tgfb1i1 Nat10 Kcns3 Gc Fhdc1 C5ar1 Acot7 Adhfe1 Rnase4 Prr3 Qki Il17d Sos1 Ttc7b Pdxk Igfals
Ube2m Ooep Nkx6-2 Fhl2 Pdha1 Col23a1 Kmt2b Hira Gnmt Atp5po Cask Pop4 Hmox2 Ccl5 Atp9a Pdpn Ufd1 Cct7 Ttc36 Hdac1 Foxj1 Cndp2 Ccna1 Spop Mcfd2
Alkbh6 Rab4b Fam204a Smad4 Pola2 Ppp2cb Cgrrf1 Rmnd5a Lrrc1 Haus5 Hs6st1 Rras Pcnx1 Ceacam19 Mboat4 Kcnf1 Cwc15 Col8a2 Mosmo Psd4 Mid1ip1 Dynlrb2 Iqcg Sh2d2a Dffb
Fer1l6 Osgin1 Aifm2 Reep3 Mcm3 Cimip2c Cfap95 Utf1 Lemd2 Syngr1 Golt1a Spice1 Mb Cyth1 Sec16b Numbl Susd2 Fbl Rcc2 Kctd2 Gdf2 Tcea3 Nkain1 Slc25a51 Tpgs1
Rpa3 Fam120a Tpd52 Slc16a7 Drc3 Tspan1 Ncstn Cfap126 Eri2 Mtus1 Wdr45b Ccl17 Mtor Sytl4 Slc7a5 Zfp697 Adgrl3 Suz12 Rbm15b MMP23B Fbxo45 Rasl11b Pcsk4 Mtmr3 Sbk2
Slc25a17 Rgs22 Vamp3 Ppp1r14b Nfe2 Treml2 Mgat2 Mid2 Vpreb3 Atp23 Usp2 Mfsd2b Rnf149 Kctd11 Arl3 Exoc8 Spag6 Sdhc Wdr83os Bnip3l Ttc39a Disp2 Cd52 Nono Fpr1
Tmem50b Tmem254 Nit1 Rabgap1 Trh Dnttip2 Map3k10 Adrm1 Snrpa1 Elapor2 Enkur Arhgdia Sspn Adgrl4 Apoc2 Gtf2e2 Wfdc3 St3gal4 Kcmf1 Riok2 Porcn Mlf1 Lrrc46 Fam117a Tex9
Dpcd Slc72a1 Usp40 Ubr3 Apcdd1 Qtman Vma22 Prxl2a Tmem100 Dnah10 Map2k3 Igfbp4 Rsph1 Cfap96 Yipf1 Itih4 Arhgef38 Lrrc75a Cys1 Pi4ka Cavin2 Itga9 Gipc2 Tmem243 Bcat2
Dnaaf6 Ldlrad3 Prmt7 Cenpv Zbtb32 Rec8 Bpgm Atp6v0c Zswim6 Mycbpap Hamp Nkx3-1 Pik3ip1 Ift27 Lgi2 Cimip3 Ndufs1 Fbxo44 Tmem200b Dnai7 Ube2q1 Btf3 Art3 Tfap4 Ccnh
B4galt2 Decr2 Ngdn Nudt3 Nmi Snapc1 Bspry Cacng3 Otud3 Pomk Elovl1 Cyb561 S100b Cipc Itih3 Cry1 Scgb3a1 Hspb8 Hk2 Dnali1 Slurp1 Polr2h Nsmce4a Cmtm4 pc
Lrrtm3 Acp3 Tmem109 Pon1 Dhrs7 Cldn12 Eif5a2 Blvra Trappc3 Cracdl Deup1 Cnn2 Ubxn8 Carm1 Rprm Adipor1 Gart Agr2 Gsto1 Vegfb Ctsb Tnfaip8 Whamm Niban1 Dcxr
Pus1 Ca11 Parp6 Septin2 Cfh Rnf141 Rhbdl3 Bpnt1 Ndrg4 Stard3nl Cops5 Chsy1 Slc31a1 Irf9 Scel Slamf7 Ccr7 Synj1 Spata24 Fgf2 Psmb6 Mllt1 Rbp1 Tsku Ccn5
Pla2g12a Gpn2 Ak8 Ttc19 Zmynd12 Tmem53 Psmc6 Tapt1 Fxr2 Psmb7 Guca1a Amn Cryab Actr10 Acsl1 Dlx4 Trim27 Neu2 Sftpc Sgk3 Fjx1 Peds1 Ass1 Arhgdig Zbbx
Jdp2 Unc5a Il15ra Lancl1 Ccs Pkig C1ql1 Ltf Slc25a23 Cdhr4 Cfap44 Timm17a Adh7 Epha1 Tnnt2 Nos3 Cdc6 Eif4enif1 Bhlhe40 Mnmip1 Ctnnd1 Mthfd1l Tmub2 Cibar2 Sephs2
Scn1b Cdkl1 Steap1 Trex1 Pkdcc Trpv6 Rexo2 Adsl Coil Snx2 C1galt1 Tmem196 Tmem50a Cep85 Ireb2 Sumo2 Psme4 Gclc Spryd3 Chn1 Cercam Loxl4 Isg15 Amacr Sigmar1
Rab21 Rtp4 Erap1 Erln Clybl Ryk Mlh1 Gsg1l Mib1 Trim24 Nelfe Pxmp2 Pmp22 Coq9 Dipk2a Agpat2 Psmc4 Gng8 Cfap119 Map4k1 Stkld1 Tbx1 Slc39a11 Ackr5 Prr16 Pld1
Atp6v1b1 Csnk1e Cbr1 Negr1 Hpgd Snai3 Saxo4 Dusp23 Efhc1 Mgat4b Dnaaf11 Prpf18 Ankrd65 Mea1 Cdc42 Pierce1 Chchd6 Enah Ptgr1 Aspa Noc2l Smap2 Folr2 Nudt6 ZNF236
Ptk7 Suv39h1 Ankrd66 Zdhhc4 Plekhm2 Dact1 Kdm1a Fkbp11 Mettl23 Plac9 Fam162b Anxa4 Ube2k Smurf2 Naca Cuedc1 Bltp3a Pim2 Ppp1r14d Ubr5 Cdhr3 Mrpl22 Mccc1 Per2 Eef2
Dync1li1 Cc2d1b Tmem107 Smg9 Cdc42se1 Mrps17 Ccbe1 Tbc1d7 Slc46a3 Slc16a2 Pik3r4 Asph Snx8 Pptc7 Gsk3a Rab11fip2 Ctso Lrrc71 Agpat5 Fam124a Tsen15 Hes2 Smad2 Stard10 Decr1
Tbc1d5 Lrp3 Map3k6 Aven Nme5 Pigp Plbd2 Ccdc33 Ppp3cb Timm17b Lyrm7 Ppil6 Zfp346 Igflr1 Tmem106c Il11ra1 Misp3 Rpl6 Reck Tada2b Arhgap35 Nol10 Pds5a Pepd Slc13a3
Ankrd13a Slc2a5 Exosc8 Tex26 Myl1 Ankrd1 Slc11a2 Ccdc61 Lhx6 Tmem212 Flywch2 Cdk4 Pxylp1 Crlf1 Sox9 Nmnat3 Sgcd Nme9 U2af1 Tuba1b Klhl4 KIAA0930 Ube2h Ccl19 Serpina9
Aar2 Nt5e Nkpd1 Fra10ac1 Psmb9 Ssbp3 Tcf7 Trmt5 Ankrd40 Spaca9 Prxl2c Inmt Taf10 Steap3 Fbxl13 Cdkn1c Pitpna Cnp Trafd1 Serinc3 Gpt Mrpl55 Ccl27a Ulk4 Kdm8
Prdx5 Scarb2 Ptgfr Nanos1 Ifi35 Mapk13 Ccl22 Diras2 Sap30l Actl6a Kash5 Cfap57 Ankrd63 Ttc29 Sltm Slc25a33 Cluh Asb16 Brd7 Chst4 Scrn1 Arfgap1 Entpd1 Ramp1 Gfra1
Sox12 Exosc5 Ntpcr St8sia6 Adgrl1 Vps28 Mrpl44 Fkbp8 Ccne2 Ascc1 Hlf Amdhd2 Rbm24 Odad3 Rint1 Ica1 H1f1 Tmem276 Nrn1 Ube2e2 Dpy19l2 Nutf2 Ca8 Qsox1 Ahcyl1
Flt3l Tbl3 Acp1 Ngef Samd14 Sdccag8 Tox4 Per3 Fam241a Txndc16 Psmc1 Exd2 Dio1 DYNLT2 Dennd5a Prmt8 Khdrbs3 Trnp1 Hs3st6 Rorc Osbpl5 Hnrnpf Taf1b Inafm2 Mycl
Grhl1 Bcas1 Gabrp Lrrc34 Nmb Zbtb18 2510039O18Rik Slc6a6 Angptl7 Slc26a1 Wnt4 Rasl10b Card9 Wdcp Spout1 Fam98c Rab6b Alg2 Rap1gap Prdx3 Adam8 Entpd5 Ccdc71l Mogs Cfap100
Haghl Susd4 Arl6ip1 Wapl Lix1l Pcbp1 Sh3bgrl3 Cenpb Mthfr Lepr Hmgn2 Tef Miip Paqr4 Stbd1 Zfp474 Cfap263 Rd3 Nudt17 Acy3 Zfp704 Otub1 Gna12 Copg2 Spef1
Grp Marveld1 Oprd1 Cfap52 Mthfd1 Macroh2a2 Mbd3 Ppp1r3e Rtn1 Eif4e2 Wee1 Fmo2 Eif2b1 Emc1 Urm1 Rps3 Rpl18a Bfsp2 Csf2 Ifi30 Pttg1 Sfxn1 Ppp1r12c Cnot6 Ism1
Wtip Dgkd Ldb1 Maco1 Kmo Dglucy Rnaseh2b Fcrla Ldaf1 Gnai2 Alg14 RNASE2 Ercc2 Kcnn4 Dusp7 Axin1 Mgat4a Dcaf5 Hspa2 Ckmt2 Hagh Dars1 Thyn1 Irak1bp1 Phlda3
Gzmm ADH1C Tbcd Cd151 Drc4 Abhd17a Aass Tmem68 Kcna6 Vsig2 Fbxo36 Ipo5 Rbbp9 Dnajb13 Vdac1 Tspan4 Mpv17l Rnf128 Dvl2 Zfp746 Exosc9 Calml3 Rpa1 Vnn1 Mbd2
Cmbl Rhoq Ldhb Ropn1l Dync2i2 Grb2 Fam25a Fblim1 Tbc1d24 Rchy1 Ciart Nek5 Sec23b Por Cacnb3 Hnrnpa0 Raver2 Bhlhe41 Sppl3 Anxa13 Xaf1 Ext1 Shisa8 Copz1 Stat1
Sh2b1 Ccnyl1 Colec11 Sdcbp2 Psma7 Esd Usp18 Orc3 Rft1 P3h3 Slc49a4 Napsa Ppp2ca Adi1 Ube2n Nppb Sympk Dtwd1 Ntn3 Asah1 Zcchc9 Telo2 Rbm3 Rpl7 Tcp11
Bex2 Enpp5 Zmynd10 B9d1 Nphp1 Tbc1d2b Cdyl2 Smim5 Pcbp2 Cxadr U2af1l4 Zdhhc16 Ccdc146 Rbp2 Plekhj1 Acp5 Mtmr7 Macc1 Nr1d2 Ufc1 Azgp1 Sfxn2 Tnfaip6 Eif3h Tmem223
Kctd17 Tstd2 Hs2st1 Cfl2 Rnf121 Hdac4 Lonrf1 Tmx2 Bst2 Cimap1b Jag2 Fndc10 Cntfr Tars1 Tmem165 Pfkm Xdh Sord Jak1 Rps6ka4 Sugp1 Slc44a4 Cabcoco1 Slc34a2 Nanp Dll4
Elof1 Nectin3 Atp1b1 Mta1 Grhpr Ift22 Plscr2 Pir Aldh18a1 Egln1

Gene set: GSE164521 0 V 1 NITRIC OXIDE MOUSE
Study: GSE164521
